# CPC007 VCAP 6H-mls-0390850.0001-10.0

Organism: Homo sapiens
Source: Enrichr library LINCS L1000 Chem Pert
Set type: genes differentially expressed after treatment with a drug or compound
Resource: https://clue.io/

Up-regulated or higher (19):
ACAA1, ATP6V0E1, BBIP1, BCR, BNIP3, CDC14B, COPS7B, COPS8, CYLD, ENPP1, EPB41L1, NOX1, NPRL3, PRKCI, PSG3, SNX7, SOS2, TCF3, TGM2

Down-regulated or lower (17):
ATF7IP CAB39 CANX CLN3 CSNK1A1 BTG3 CDC45 BAHD1 FLT1 BABAM2 CREBBP CLSPN GATA3 ADAM28 COL6A1 HADHB CASKIN2
